Organism: Homo sapiens
Source: DSigDB
Evidence: expression signature from Connectivity Map microarrays

Down in HL60 cells (38):
- FCGR2B (Fc gamma receptor IIb)
- TBC1D30 (TBC1 domain family member 30)
- RGS1 (regulator of G protein signaling 1)
- PTGS2 (prostaglandin-endoperoxide synthase 2)
- RGS13 (regulator of G protein signaling 13)
- PLIN2 (perilipin 2)
- SLC2A3 (solute carrier family 2 member 3)
- BNIP3 (BCL2 interacting protein 3)
- CCL3L3 (C-C motif chemokine ligand 3 like 3)
- ADRB2 (adrenoceptor beta 2)
- ENO2 (enolase 2)
- HILPDA (hypoxia inducible lipid droplet associated)
- HCAR3 (hydroxycarboxylic acid receptor 3)
- RGS2 (regulator of G protein signaling 2)
- CCL3 (C-C motif chemokine ligand 3)
- MYLIP (myosin regulatory light chain interacting protein)
- ADM (adrenomedullin)
- PLOD2 (procollagen-lysine,2-oxoglutarate 5-dioxygenase 2)
- KDM3A (lysine demethylase 3A)
- NCF1 (neutrophil cytosolic factor 1)
- VGLL4 (vestigial like family member 4)
- P4HA1 (prolyl 4-hydroxylase subunit alpha 1)
- SLC6A8 (solute carrier family 6 member 8)
- NCF1C (neutrophil cytosolic factor 1C (pseudogene))
- CD300A (CD300a molecule)
- FBXO16 (F-box protein 16)
- BNIP3L (BCL2 interacting protein 3 like)
- SLC2A5 (solute carrier family 2 member 5)
- CCL3L1 (C-C motif chemokine ligand 3 like 1)
- NCF1B (neutrophil cytosolic factor 1B (pseudogene))
- TMEM45A (transmembrane protein 45A)
- NDRG1 (N-myc downstream regulated 1)
- EGLN1 (egl-9 family hypoxia inducible factor 1)
- HK2 (hexokinase 2)
- ZNF395 (zinc finger protein 395)
- PFKFB3 (6-phosphofructo-2-kinase/fructose-2,6-biphosphatase 3)
- TNS1 (tensin 1)
- SPP1 (secreted phosphoprotein 1)

Up in HL60 cells (5):
- IL24 (interleukin 24)
- DIDO1 (death inducer-obliterator 1)
- PDE4B (phosphodiesterase 4B)
- EGR3 (early growth response 3)
- THBS1 (thrombospondin 1)

Down in PC3 cells (1):
CYP1B1

Up in PC3 cells (4):
- DDIT4 (DNA damage inducible transcript 4)
- INSIG1 (insulin induced gene 1)
- LDLR (low density lipoprotein receptor)
- STC1 (stanniocalcin 1)

Compound: ketoconazole
